# Almonertinib (mesylate)_LoVo

Organism: Homo sapiens
Source: Harmonizome dataset Tahoe Therapeutics Tahoe 100M Perturbation Atlas
Set type: drug perturbation
Association: gene-drug perturbation associations by differential expression of gene following drug perturbation
Measurement: gene expression by RNA-seq

Almonertinib (mesylate) perturbation in LoVo cell line (Tahoe Therapeutics)

Increased expression (100):
GPRC5A, PRELID2, RPL13A, HNRNPA1, RPL23, RPS12, EEF1A1, RPL3, FRMD5, TPT1, RPS8, HNRNPA2B1, MGAT5, RPS3, EEF1G, HSPA8, ACTN4, RPL26, NAP1L1, LAMB3, EPHA2, PCBP2, RPL5, RPL17-C18orf32, HSP90AB1,
PDE4D, RPS13, ITGB4, ZSWIM6, RPLP2, MYH9, PPFIBP1, RPL9, MYO5B, PTMA, RAD51B, EIF4A2, MED13L, RPS17, ZNF292, PPP1R15A, PLAC8, SET, RPL6, RPS29, RPL18, ABHD17C, ANLN, KRT8, CALU,
FGD4, RBCK1, DENND1A, CDK19, AFDN, CTNND1, MPRIP, RPL21, IL1RAPL1, FHIT, RPS27A, ZFAND3, FNDC3B, NFIA, LARGE1, RPS15A, OGA, CCNY, HMGCS1, MUC13, LPP, VASP, ELF3, UBC, HMGB2,
INSIG1, KANSL1, HSPA9, PABPC1, ARRDC3, MAP2K1, WAC, TMCC1, ZFAND6, GBE1, NCKAP1, DDIT4, KDM3B, LOC105378220, FHIP1A, YAP1, SPPL3, DNM2, MCL1, ERO1A, ACSS2, DSPP, INTS6, TNIP1, NR6A1

Decreased expression (100):
LMO7, SLC7A11, RPS6, RPLP1, CD55, MYO1E, ARIH1, GAPDH, EPS8, IARS1, MYOF, GFPT1, PDIA3, HDLBP, KRT18, FTH1, LOC112694756, EEF2, OXSR1, GOLGB1, GOLGA4, RIMKLB, MATR3, RPLP0, ITGA6,
PPP3CA, TAX1BP1, FAT1, TJP1, SRRM2, PALLD, SLC38A2, SP100, CYSTM1, ZC3HAV1, PKP2, PARP14, SLCO1B3-SLCO1B7, TTC3, GARS1, ANKHD1, ATP5F1B, RRBP1, B4GALNT3, VDAC1, AKAP9, THSD4, USP15, MON2, STAT1,
MX2, PDLIM5, ANXA2, ASNS, PTPRG, RAP1B, HSPD1, ATF4, TBC1D8, AHCYL2, TRIM2, PLEKHG1, VCL, INO80, RAB7A, PTPRR, CANX, NFE2L2, NT5C2, ACTG1, P3H2, SERINC5, COPB1, LOC102724023, RPL4,
PTPRB, MTHFD1L, RPS5, TOP1, AGR2, FBXO11, NEDD4L, WARS1, EIF1, GCC2, UBE2H, POTEF, EIF2AK1, FTL, CALM1, PKM, RNF145, BPTF, RPL35A, SLC7A1, MYO1D, RIGI, PCDHB16, LGR5, NCOA7
